Gene set: CPC010 PC3 6H-BRD-K27169919-10.0
Species: Homo sapiens
Database: Enrichr library LINCS L1000 Chem Pert
Set type: genes differentially expressed after treatment with a drug or compound
Resource: https://clue.io/

Up-regulated or higher (22):
UBE2C, ALDOB, MELK, RAD54L2, PTK2B, HADHA, SMC1A, AVEN, C6orf47, CD6, DICER1, HSP90B1, PHGDH, RASA1, NFIB, SMNDC1, HSPH1, SLC4A5, YJU2, DVL1, ANKRA2, RITA1

Down-regulated or lower (19):
- ADGRE5 (adhesion G protein-coupled receptor E5)
- AKR1C1 (aldo-keto reductase family 1 member C1)
- ANXA7 (annexin A7)
- AURKA (aurora kinase A)
- CALM1 (calmodulin 1)
- CHN2 (chimerin 2)
- CNOT6 (CCR4-NOT transcription complex subunit 6)
- CRYZ (crystallin zeta)
- DPF2 (double PHD fingers 2)
- EYA2 (EYA transcriptional coactivator and phosphatase 2)
- IL6ST (interleukin 6 cytokine family signal transducer)
- ITCH (itchy E3 ubiquitin protein ligase)
- KCND3 (potassium voltage-gated channel subfamily D member 3)
- LHCGR (luteinizing hormone/choriogonadotropin receptor)
- LSR (lipolysis stimulated lipoprotein receptor)
- NOX1 (NADPH oxidase 1)
- NRIP3 (nuclear receptor interacting protein 3)
- PAFAH1B3 (platelet activating factor acetylhydrolase 1b catalytic subunit 3)
- PGGT1B (protein geranylgeranyltransferase type I subunit beta)
